Organism: Homo sapiens
Source: KnockTF
Method: differential expression after knockdown or knockout of a transcription factor or cofactor; direction is not given

Most changed genes, in the source's order (500):
EIF4EBP2, FMO1, NMB, TREML4, PGAM2, CDH10, TXNIP, TESC, TRIM48, ASB9, FGG, STEAP2, ARRDC4, AKR1D1, MND1, SLC7A11, SPATA7, CDC42SE2, SULT2A1, SF3B5, TMEM167A, RPL27A, ARG1, H2BC21, KRT14,
H2BC10, C4orf46, HAS2, GET1, ANKRD46, PANK1, WSB2, PSMB6, IGLL3P, CPOX, ANGPTL3, SLC40A1, RFWD3, ZNF782, DCP2, HAS3, PTX3, LDHB, EIF3I, FOLH1, HS3ST3A1, LYRM7, RAB33B, ATAD3C, RBM24,
HECA, DUSP5, FGB, PSCA, PIP4K2A, NTF4, PXN, H2AC6, NCALD, ARAP2, TSPAN7, FMO5, ALG5, CIDEB, SLC26A3, QNG1, SERPINA12, LEAP2, RPIA, RXRB, CD58, LILRB1, RNASE4, AKR1B1, SLC30A10,
RRM2, KLHL32, C4BPB, PEG10, H2BC4, UROS, DAND5, ARL6IP5, UGT2A3, FUNDC1, PLLP, S100P, SOCS2, ZNF385B, AFM, NEB, SERPINA7, CHRNA5, SPTLC3, KIF15, ALDH8A1, SLC2A10, DTX4, EXTL1, NRAS,
NECAP1, PAEP, BLCAP, UQCR10, GPR137B, PKHD1L1, ACADSB, MPI, NCF2, PCDHB15, SGK1, ACSL5, LENG8, SPOPL, SPRR1B, CTSO, MYO6, PLPPR1, ZCCHC24, CDK1, CORO1A, RAB42, FANCC, H2BC13, AKAP12,
ELOVL2, ADAMTS6, B4GALT4, ASIP, PRR15L, CALD1, IZUMO2, GAL, CXCR4, FMNL3, TMC8, NOX4, SLC6A14, GUCY1B2, DHRS11, HOXA5, NYNRIN, SLC25A41, TTR, LRRC37A3, HLA-E, CHRNA10, BLM, CKB, PSMD5,
MAGED1, NHLRC3, CSAD, FOXQ1, LECT2, ZNF44, LRP8, PLXNC1, NIPA1, LCLAT1, THBS4, ERP27, HPD, C3orf49, HAND2, ALDH3A2, CPT1A, SLC22A24, MZT1, THTPA, PSIP1, C6orf62, NAF1, ADH4, GPN3,
RASGRF2, NR4A2, FGA, TET1, H4C2, CDC25A, MSRB3, H2BC5, OR8D2, MT1X, GOLM1, FANCI, SLC6A6, SPINK1, KIF2C, ADH6, CBFB, EBF4, MAFF, MACROH2A1, ATXN1, LIN54, APRG1, NEUROG3, CDC45,
USP45, PAQR9, CLDN12, FBXO21, GAL3ST1, INHBB, SCGB1D2, PAX6, GIPC1, TRIM61, SLC38A4, S100A6, GXYLT1, CALML4, DNA2, ABCD2, LOC286238, STRN3, IL9, IL12A, SLC17A1, LINGO1, GRINA, GTF2E2, LARP6,
PLA2G7, B3GALT2, LINC02915, TLR1, UGT2B15, SELENBP1, AQP3, OR8G1, PDIK1L, MATCAP2, KIFBP, DIO1, KDM5D, LRRC8B, KRT3, IER5L, ZNF770, H4C1, SERPINA6, HBEGF, SYPL2, PNRC2, EPOP, ANOS1, TNFRSF17,
CECR7, GALT, ANXA6, MX1, TINAGL1, PHLDB2, LYZ, SLC38A6, COTL1, DISC1, ISL1, PTPRZ1, H2AC17, DNAJC8, MAVS, SRD5A1, CDKN1A, TREH, CYP2C8, GZMA, MTM1, ST3GAL5, RABGGTB, WASF3, AP2B1,
E2F5, SKA1, GAS2, MKX, SLC27A6, LTB4R2, CXCL16, PCTP, NETO2, CYB5R3, PCSK5, ADAMDEC1, KHK, SLC4A4, LGALS4, PTGS2, HDAC3, TPRA1, NPNT, SNORA64, MFNG, TUG1, HES4, TLN1, SNX25,
MASTL, PREB, KIF5C, TOR3A, TAF13, VRK1, VSTM2L, SLC2A2, COLQ, TMEM213, ABCB10, ESPN, MYL9, NEK7, ENO3, DKK4, SLC6A16, MED4, SHROOM2, RPRD1B, NTN4, RNF4, USP46, KRIT1, TMEM88,
REEP6, ALPP, TMEM52, ZNF780A, SH2D5, MAZ, ZNF69, FAM47A, SPSB2, FAAH, CNPY4, PCDHB16, SPINK13, ZBED8L, NPHP1, PROX1, MMP26, RDH16, LAMP3, LAIR2, TRMT112, LDLRAD3, TBC1D10C, TBC1D8B, H2BC7,
FNDC1, RASGRP1, TTC7B, ZNF467, HEY1, RGS22, PDIA5, GJB2, SYDE1, SEC23A, CPS1, DPPA2, ADRA2C, JUP, LHCGR, NCAPG, ITSN1, TAGLN, EPS8L1, FAM185A, C6orf120, DOCK4, GPR83, ZNF132, GPRC5A,
LANCL1, HSD17B3, FEM1C, NOP14, MCM9, RRN3P3, TM9SF1, FAM168A, H1-2, HSF1, KCNK15, DSCR8, MRFAP1L1, EPHX1, MIR17HG, ANKFY1, CLMN, FZD7, GCNT2, SULT1E1, KASH5, EFR3A, LNPEP, TSPAN31, ACOT12,
DNASE1L2, SLC5A9, EPHB6, ZNF621, FAM3B, ARHGAP42, LRP10, LCN1, CORO2B, LGALS13, COX8C, IFNA5, TRPV5, APBB3, SYCP2, FSHB, H2AC8, MCM10, SDC4, E2F8, OR2B2, SLC39A1, PPP1R16A, DMXL1, GLYCTK,
NXNL2, KANK4, FAM13C, SERINC5, IL12RB2, PSPH, KRTAP4-1, HSPB3, PPP1R13L, POLR1G, PIK3AP1, LTA4H, NEURL1B, NCAPG2, TMEM45A, SYNC, PSMG4, TTPAL, PHAF1, BHLHA15, MUC20, SYCP2L, KRT6C, KCNJ8, OAS2,
GLTP, PRRG2, CRELD1, KLHL15, LRP11, IP6K1, FOS, WDR72, SNX5, HLA-B, ZKSCAN4, FMO6P, LOC728392, IGSF21, ARHGAP19, ZNF486, DLGAP5, SMARCD1, CADPS2, TUBB3, ARL4D, NFYB, SNORD8, APOC3, ARG2,
TRIAP1, DNAJC25, ZP4, C6, NT5C1A, CEBPA, YIF1A, MAP3K8, CLDN23, CD33, FBXO6, OR5L2, EID3, C1orf94, LRRC17, FBXL7, OTUD3, LAP3, HAUS4, WRAP53, EPX, ROBO2, EPHA2, ERCC1, ST6GAL1

Perturbed factor: HIF3A (DataSet_03_120)
